Screen: Cell-essential genes in TF-1
Species: Homo sapiens
Database: BioGRID ORCS
Description: The Wang et al., 2017 library contains the Wang et al., 2015 library + a sub-library targeting 497 additional protein-coding genes
Cells: TF-1 (Erythroleukemia Cell Line)
Setup: Timecourse, 14 Doublings
Phenotype: cell proliferation
Library: Focused Ras Synthetic Lethal Human CRISPR Knockout Library (CRISPRn, knockout, Cas9)
Format: Pool, negative selection
Genes scored: 18663
Analysis: Log2 Fold Change (L2FC)
Hit criterion: Score.1 (CRISPR Score (CS)) < -1.0
Study: Wang T (2017), PMID 28162770

Hits (3481):
EIF2S1, PSMG3, NSMCE3, ATP2A2, OGDH, QARS1, NARS1, DNM2, NUP85, DDX56, PFAS, RFC2, TRMT112, PELP1, WAPL, SARS1, YARS2, WDR74, HSD17B10, BUB3, CKAP5, RPL18, MVD, PRMT5, HSPE1,
GINS2, GOLGA6L4, PRPF19, RUNX1, RACK1, XPO1, RCC1L, CCNH, UMPS, DHODH, RPL23A, RPL15, RPS8, MYC, PMVK, PTPMT1, U2AF2, TUT1, CDC16, PARG, FKBPL, BCL2L1, POP7, SPOUT1, TUBB,
POLR2J3, RPS28, POLR3H, TONSL, CSF2RA, EIF5B, GART, PRPF31, TSLIG1, ATP6V1A, PSMB3, MAK16, DNM1L, HEATR1, KIF11, CDC45, RPL13, TXNL4A, POLR2A, RPL36, RUVBL2, FARSA, RPL11, CHAF1A, SPC24,
ALDOA, DNAJC9, SF3B3, RNGTT, WDR75, NVL, VARS1, RPP21, LDB1, DDX23, PCNA, DDX51, TRRAP, RPL38, DIS3, DDOST, POLE2, RPS3A, HNRNPH1, DBR1, RPS6, RRM2, CAD, CCT3, WDR18,
KPNB1, ECD, RTEL1, NELFB, OSGEP, URB2, DDX49, COPS6, IMP3, DTYMK, DCAF1, PRPF8, DAP3, HSPA5, RRM1, NAA25, POLR2B, NOM1, CMIP, AURKB, UBA3, LTO1, RBX1, RPL7A, HARS1,
POLR2L, INTS3, EXOSC4, GABPB1, POLR1B, TKT, DDX27, UTP20, RRS1, HDAC3, NUP160, CSF2RB, BUB1B, PRPF6, POLR2I, GMPPB, RPL9, EEF2, GEMIN4, PSMC6, PSMB4, THOC7, CDC7, ATIC, PSMA7,
RAN, SRSF2, GPS1, VPS28, SRSF1, GPN2, ZMIZ1, HSCB, EIF4A3, AQR, ADSL, RPL37A, PSMA6, DHFR, RAD9A, CLP1, CPSF1, DHX33, PET117, ZNG1C, ZNG1E, RPL6, EFTUD2, PSMD14, GPN3,
NSMCE1, UBA1, POLD2, ACO2, MRPS34, NCAPH2, CYC1, RPL32, PMPCB, POLR3A, RAD51C, USP5, RUVBL1, HSPA9, GFPT1, RPAP1, PEX26, WDR43, PGS1, VPS25, NSF, PUF60, CTPS1, ENO1, SF3A1,
PABIR1, SOS1, DMAP1, ARMC7, PPAT, TUBGCP2, GOLGA6L1, ACTL6A, COPE, NCAPD2, ASH2L, NFS1, EIF3C, RPS14, DTL, ETV6, TSR2, OPA1, PSMB6, IMPDH2, ANAPC5, MED21, SCD, GTF2B, ALG1,
EIF5, PSMC3, WDR46, ATP6V0C, DDX39B, CBFB, RPL5, OGT, SMC2, EIF2S3, ARL2, UBA5, ESPL1, VCP, METTL16, PEX5, COPB2, IARS2, ATP6V1D, CCT2, DHDDS, DARS1, CUL1, NOL6, PMF1,
RPL8, CHTF18, IARS1, CFAP298, TYMS, HSD17B12, MARS1, AP2S1, HDAC7, PAFAH1B1, ADSS2, CENPM, PHF5A, MAD2L2, SMC3, POLE, TIMELESS, DHX15, MRPS6, CDIPT, NUP88, TRAIP, LMO2, UHRF1, SMU1,
GEMIN5, NUP43, PGM3, POLR2J2, TAFAZZIN, WDR5, COX17, DDX21, HMGCR, BRF2, HUS1, SNRPF, HAPSTR1, EIF2B3, NOP9, WDR77, ARPC4, RPS3, CCT5, EMG1, FFAR3, USP39, INO80, ABCB7, XRCC3,
ZNF592, RFC5, SMG5, WEE1, GTPBP4, NDOR1, PGK1, CTR9, EIF2B1, PSMC2, UTP4, DCTN5, POLR2J, SRBD1, NOP2, GUK1, DGCR8, DSCC1, KARS1, MRPL33, RTF1, PES1, FBXW7, KDM8, CNOT3,
NOP58, SLC25A26, CCNE1, XAB2, DKC1, TRAPPC1, UBE2M, MCM5, EXOSC6, TPI1, MCM3, NAA30, TMX2, WDR1, BYSL, RPS16, CYCS, SNRNP200, EMC7, RPL14, NHP2, NPIPA1, TRMT61A, NOC4L, NOB1,
CHD8, RPS15, UTP25, TIMM44, WDR55, RPL3, ATP6V1B2, POLD3, MRPL46, USP17L21, FDPS, NUP214, TAF13, FPGS, RPS7, QRSL1, MRPL57, TARS2, DOLK, NCAPG2, PARS2, RFC3, SNRPG, ALG2, E2F3,
RABGGTA, ROMO1, DONSON, MCMBP, POLR1F, NRDE2, ZMAT5, NRF1, RPN1, AIRIM, HCFC1, POLR1A, ZEB2, DYNC1LI1, ABHD11, LSM2, FARS2, UBE2Q2P16, NLE1, CCT7, RPS9, RPL37, DDX55, MIPEP, NUP133,
DNLZ, RPLP0, ANKRD11, SOD2, SNRNP25, RPS18, LIPT2, GTF2E2, NUDT21, NAT10, PTMA, COPS2, ZCRB1, IMP4, SHQ1, INTS13, SF1, DDX46, DHX9, PSMB7, RANGAP1, RPS11, SF3B5, HAUS5, RPL10,
UBE2I, WDR36, KIF23, MED12, H2AC13, NELFCD, INTS1, CHD4, MYBL2, MMS22L, TOMM70, CDC73, EIF3CL, BIRC5, MCM7, NKAP, PLK1, UTP6, RPSA, HINFP, SEC61A1, SF3A2, TANGO6, DDX54, H2AC14,
VARS2, HNRNPC, ACTR3, ACTR5, UPF1, USP37, POLR2C, SS18L2, AAMP, BCS1L, MARS2, WDR12, PPAN, PPAN-P2RY11, RPS25, MICAL3, WDR25, CHMP4B, ALYREF, ATP6V0B, NSA2, NOP16, ELL, MEPCE, AFG2B,
SNAPC4, METTL3, METTL1, RPS10, AARS2, RPS13, KMT2B, RBM28, TWNK, U2AF1, POLR1G, POLR1H, ZNG1F, ELP5, COQ2, KANSL2, RPL12, THOC3, GFM1, EIF3B, DAD1, NPIPB6, PLRG1, AHCY, PRPF38B,
TTI1, GNL2, SNIP1, PHB2, PRMT1, UQCRC2, CNOT1, ILF2, RPL7L1, IDH3A, SUPV3L1, TRMT5, DCTN6, NCAN, PPWD1, VPS33A, TAF1, NUDC, HEXIM1, TUFM, PCID2, GATB, RYR1, NOP14, PRIM2,
RCC1, CSE1L, TFRC, CDK9, RBM22, ANLN, MDN1, HNRNPK, CENATAC, NUMA1, EIF3D, TBCC, EARS2, COA7, MAD2L1, MRPS16, ATR, CDC20, MON2, ZMAT2, KCNJ15, RBM17, FNTB, NAA15, DNMT1,
CDC5L, GMPS, WARS2, CDC37, TIMM23, DLD, GATA2, NAMPT, MYBBP1A, KTI12, NAA10, EIF1AD, ACTR8, ANAPC2, PFN1, TSEN34, OXSM, KCTD5, NCAPG, TARS1, ERCC2, SSU72, TBCB, GPI, SDE2,
PREB, EIF6, POLR3E, MCM4, GAPDH, TRNT1, HNRNPU, SPEN, MRPS25, UNC50, ARPC2, COA5, WASHC1, INTS15, RAD51D, MAU2, MICOS10, SDAD1, COX6B1, SNRPE, UTP3, PSMG1, INTS5, CTAGE8, NUP205,
SLC38A2, PKM, ELP3, EXOSC10, PAK1IP1, PPIA, RFC1, KDM1A, POLA2, COPZ1, POLR2G, RCL1, SNAPC3, SRRT, CCNA2, GCN1, THOC2, SNAPC5, PSMC4, NUP93, PHIP, POLE3, NOL12, RSRC2, CLNS1A,
RPS15A, CDCA8, YRDC, PAXBP1, KRI1, RARS2, LIAS, DPH3, SSBP3, VPS52, ANAPC4, TSLIG3C, RPL35A, GARS1, ABCF1, NEDD8, FBXO5, MYLIP, PPP4C, SMC5, CHMP6, PGD, MOCS3, GTF3C1, SNF8,
RNF168, ATXN1, GRB2, PTPN23, RAD21, GTF2H3, SCAP, NCOR1, ANKLE2, LUC7L2, WDR7, ATRIP, ATL2, JAK2, RPS5, MRPL17, RPS12, EP400, POLR2E, RPL27A, NUP155, TIMM17A, RPL23, PSMC5, RPS19,
CMTR1, TELO2, SDHA, AXIN1, C9orf78, EIF3A, SRSF7, ACTG2, ATP5F1D, CIAO3, COPS4, SNU13, BUD31, UBE2G2, INCENP, COPS3, SINHCAF, PRPF4, TAMM41, VPS16, MRPL53, RGPD5, RGPD6, EEF1A1, SPDYE5,
OIP5, PSMA1, POLG2, RBM39, TOP2A, SYVN1, DARS2, PNISR, PPP2CA, KIF14, TEX10, PABPN1L, SLC1A5, GNB1L, H2AC18, H2AC19, RABGGTB, POLR1C, GNL3L, DPAGT1, CTU2, OSBP, SRCAP, UTP14A, KMT5A,
TRIP13, MYB, CARS1, SF3B2, LSM4, NGDN, AHCTF1, GATAD2A, SEC22B, DOHH, HIRA, GRPEL1, DYNC1H1, TXN2, WNK1, RAD51, DCPS, RNF31, ACTG1, XRCC6, LAS1L, RPL26, RPN2, MED24, NUP62,
PSMD11, NHLRC2, SLC7A6OS, COASY, NCAPD3, SMARCB1, SNRNP35, EIF3G, BAP1, SBNO1, ERG, NUCLEOLIN, ACTR2, SOD1, DPY30, INTS11, LRR1, RFC4, COX15, MRPL39, PNKP, SAP18, PNO1, RBM25, ABCE1,
VMA22, PSMB5, CDC23, PRELID1, MRPS14, ZC3H4, IPO13, COQ4, TOPBP1, TTC1, SCO2, NSMCE4A, TBL1XR1, SEC13, MMS19, USP17L12, RAE1, XRN2, POLRMT, SART1, HMGCS1, LSM11, NUBP1, TAF6, ACTR10,
INTS9, RPL18A, SMG1, PRKRIP1, KRR1, COPB1, MCM2, UQCRC1, FXN, MRPL20, ITPK1, PSMD13, RAD51B, ACTR6, SF3B4, UROD, BSG, SARS2, PSMG2, DCTN3, RRP1, SLITRK5, PTPA, ZNF574, PSMD8,
CENPA, NAPA, SUPT6H, MASTL, NAA50, PPP1R14A, PRPF3, XRCC5, CENPK, CTAGE9, FAF2, RARS1, DDX28, MBTPS1, MARCHF5, MRPL41, AASDHPPT, WDR70, MYH7B, RPL30, PSMA2, DHX30, POLA1, CAND1, LARS2,
AIFM1, EIF2B5, ERCC1, RPP14, SLC4A7, 729574, PSMD7, CDT1, EXOSC2, GINS3, CAPZB, PHB1, KMT2D, CCT8, RBM14, RBM14-RBM4, RPL4, TRIAP1, NCBP1, ECT2, FAU, DDX18, ETF1, UTP23, NSL1,
MAT2A, PEX12, PRKDC, SNRPA1, TUBG1, PIK3C3, TFIP11, SAMD4B, MCM6, RPP30, H3C11, BRD8, PPIL2, UBA2, CIAO1, ERAL1, CCT4, MRPL47, RPL34, ZNF622, MAGOH, PCBP1, CHGA, DDX1, AURKAIP1,
PCBP2, SRP19, PSMD2, RPS27A, H3C13, SNRPD3, DHX8, FAM117A, LARS1, PWP1, PRR12, PYROXD1, THAP8, TUBD1, MTPAP, RPTOR, PGAM1, KAT5, SCYL1, CCNC, MTRR, PPCDC, SF3A3, TEFM, RPP38,
USP7, NDUFA13, GFI1B, ORC3, COG4, ING3, MAPK13, RBBP4, SPINT2, TRPM7, SNRPD1, CDK2, NAE1, SLC25A19, TADA3, DPH5, AFG2A, IFT54, MRPL21, GOSR2, ZBTB11, SIN3A, NUTF2, HLCS, CFAP20,
GFM2, UBE2N, MAP2K3, PTCD3, SLC20A1, CPSF3, BUD23, CDC25B, IER3IP1, SF3B1, PPP6C, PRRC2A, MVK, SMC1A, YARS1, H2BC14, NIPBL, NOL9, SCRIB, WDR4, AURKA, WDR3, GCLC, LSR, RNPC3,
NIP7, MMACHC, USP14, KLHL6, RPLP1, MTHFD1, PFDN6, PSMD6, HEMK2, NSUN4, EIF2S2, DDX20, NAA35, AKIRIN2, KLF1, VPS29, ATP6AP2, H3C15, H3C14, EXOSC3, PRODH2, ZNHIT2, LAMTOR4, SRP9, RMP64,
FMC1-LUC7L2, GLRX5, RPA3, ADAT2, GTF3A, METTL14, LIG1, RNF40, SLC7A1, CCT6A, DNAJA3, USO1, INTS2, MTSS1, DNTTIP2, MRPS2, TPT1, C1QBP, SUPT5H, COX11, TIMM10, LRP3, ANAPC11, RPS23, H2BC18,
POP5, H2BC3, SHOC2, ETV2, ZNHIT6, CATSPERG, MRPL28, MRPS18A, STXBP3, LONP1, DERL2, DNAJC17, USF2, GTF3C2, NOL10, PSMD3, CLSPN, SON, CHAF1B, MRPL45, TRAPPC4, SGF29, MFN2, YTHDC1, COX5B,
H2BC13, SETD1A, UPF2, H3C2, TMEM147, ISCA1, AFG3L2, CHTF8, H2BC15, PHF12, EIF5AL1, FANCF, MEX3C, LRFN3, STEAP3, TRMT6, ELAC2, TP53RK, GOLGA6L9, ALPK3, RFT1, TOMM22, DDX47, EXOSC8, DPH1,
HARS2, AK4, CFL1, RPL36AL, RTCB, EXOSC9, ILF3, LGI4, UBL5, MRPS22, ISG20L2, RRN3, MRTO4, RPL10A, TAF1B, H2AZ1, ZBTB17, EIF4G1, SAP30BP, TRIR, SRRM2, SMARCA4, USP35, MED30, SRP54,
VPS18, CFLAR, IRX6, PDRG1, H2BC21, PPA1, H2BC7, SETD2, RPL24, GLIS1, RPRD1B, FOXD1, AATF, EBNA1BP2, CPSF2, XPO5, CHORDC1, GADD45GIP1, TMED2, AARS1, FBL, PKMYT1, RANBP3, HNRNPM, MRPL34,
POLR1E, RRP12, GSE1, HPN, USP9X, SKIC8, MPHOSPH10, CCAR1, MDC1, PPCS, RSL24D1, CDIN1, EIF2AK4, UBR4, RPS2, TAF2, TFPT, FTSJ3, CENPI, KCNH3, KIN, TBCD, LENG1, UBE2L3, NUP188,
CSTF1, UFC1, SDHB, NCBP2, HSPD1, YJU2, JAK1, KAT2A, MED22, KNTC1, NDUFAB1, MRPL9, H2AC15, NOP56, VPS11, RBM19, IGBP1, WARS1, CNOT4, COPG1, DHX37, LIPT1, VPS45, CDK1, MTG2,
SCGB1C1, RPA2, LSM7, PPP2R1A, TACC3, APLP1, PROSER3, SLU7, MRPS23, ZSCAN2, ZNF598, TSEN54, EZH2, F8A1, F8A2, F8A3, YIPF5, SPI1, PDCD6IP, ANKLE1, MRPS27, SNRPB, LSM6, DDB1, H3C8,
SNAPC2, SKP1, ADAR, CDC6, FANCM, RFK, SHC1, FER1L5, DHX36, MRPL23, FDX2, GFER, EIF3H, KIF3C, RPF1, MRPS11, TTC27, HJURP, RPL17, SLC4A1, SYNCRIP, DUT, ACTN4, WDR82, H4C2,
MRPL38, PDCD2L, SKP2, UXT, MTREX, TSR1, CBFA2T3, POLR2F, NUS1, ELP1, TBC1D3, URB1, CD22, MED23, VMA12, KEAP1, NDC80, MAX, GTF3C4, CTC1, SLC28A1, FDXR, ZNG1B, EIF5A, RPA1,
SEH1L, CSNK1A1, SREBF1, ZRSR2, WDR83, PRIM1, RBBP8, RPL35, NBPF10, YEATS4, KRTAP2-1, KRTAP2-2, POLR3K, MED1, CCDC116, LIN37, RACGAP1, TXNRD1, CCDC27, ABT1, DDI2, MRPL16, CRNKL1, GET3, ATP6V1H,
NUP98, LTV1, PWP2, ARHGAP33, KRTAP2-3, HMGB1, MRPL37, ACIN1, NMNAT1, CTAGE4, ARHGAP40, ATP5F1A, TRUB2, CSTF3, MRPL4, INTS4, CHERP, RPL27, TAF1C, THOC5, TRAF2, CENPC, DPY19L2, NPLOC4, H2AC11,
NAA38, PMPCA, TRAPPC8, CIT, SNRPD2, ATP6AP1, CIAO2B, H2BC9, ZMYND8, LRPPRC, MRE11, PRMT7, YLPM1, NUF2, RREB1, SPTBN5, PSMD1, COA6, DRAP1, MECR, PPP1R12A, USHBP1, TBC1D3F, DHPS, EPG5,
SNW1, DPH6, GANAB, TAF5, MAD1L1, MRPL18, RMI2, SETSIP, YY1, FCF1, INTS8, ANGPTL6, ZNG1A, KCNQ5, PRPF40B, NEDD1, RCOR1, RASGRP4, SIPA1L3, EBI3, EPRS1, RIPPLY3, TBL3, CDS2, PRPF39,
RPS17, EIF3I, NOP53, MRPL51, PRKAR2A, FAAP100, DHX35, DNAJC14, LETM1, AP2M1, B3GALT4, KCNJ6, WDR33, SUZ12, ZBTB2, CWC15, SDHD, DMKN, PCF11, PELO, CCDC184, LSG1, ELAVL1, VIRMA, SMG7,
MUC4, SNAP23, FASTKD5, KDM4A, ZBTB35, EXOSC1, MYT1L, AK2, H2AB2, H2AB3, RINT1, LAMTOR2, UFSP2, CDC123, GOLGA8R, CDK13, PPA2, STIP1, HIC2, BTAF1, CEP57, RBMX, FARSB, MRPL15, WDHD1,
ADRM1, ARCN1, U2SURP, SMNDC1, ZWINT, AKR1A1, TNPO1, LIG3, FANCG, NUDCD3, ARID4B, GRWD1, NAPG, DHX38, MED8, MVB12A, MED27, RPUSD4, TRAPPC11, COL2A1, COMMD4, GOLGA6L10, TTI2, CASP8AP2, MED11,
TADA2A, HAUS1, KIRREL2, TICRR, ERCC6L, SRPRB, MRPL52, ZBTB10, BCCIP, GPKOW, MRPS35, BRF1, RRP9, STARD7, RFXANK, PSMA4, NACAD, ZC3H18, LUC7L3, PSMA3, SUPT16H, SCAF1, SPC25, SYF2, GTF2H2C,
MAPK14, PBX4, SRP72, ZGLP1, EMC3, ANO8, VEZT, ENY2, CENPV, BRD10, RNF20, UQCRFS1, UTP15, KNL1, H2BC5, FMNL2, TBC1D20, RRP15, AAAS, NCAPH, TMEM44, COQ5, E4F1, NSD1, NIBAN3,
RIOK2, ACTR1A, CDK7, ESS2, TMEM258, CCDC93, RPL13A, PBRM1, PPP1CB, ZNF492, MRPL48, PHLDB3, VMP1, HMGB3, TAF3, BASP1, DDX5, DPH2, PATZ1, DPF1, GOLGA8O, TERF2, SAE1, IPO7, TBC1D3C,
XRCC2, GEMIN8, GSS, SYT8, PRR20A, PRR20B, PRR20C, PRR20D, PRR20E, NOPCHAP1, MCM3AP, HK2, POLG, THG1L, MRPL44, CUL3, NOC2L, PKD1, STK11, GLE1, NUFIP1, CEBPZ, GINS4, PRRC2C, ART5,
FAM43A, RBMY1J, NELFA, FANCI, HOOK2, FMN2, NGLY1, SRSF3, RAMAC, MRPS18C, GABPA, PSMB2, RPL22, BRCA1, MTR, NPM1, SUDS3, BCAP31, MRPL22, PGP, RDH8, TUBGCP5, RAD17, TOP1, MED19,
IWS1, PDSS1, USP8, SNRNP40, FAM86B2, MRPL12, OAZ1, SMC4, MED16, NSMCE2, WDR26, ATP5MF-PTCD1, GCSH, PTCD1, H4C11, H4C12, MED9, UFD1, AGAP9, NOTCH2NLA, HIVEP3, BRD2, TNPO3, AGO2, MRPS5,
PNPT1, ARMC5, ATP5F1B, ATP6V1F, COPA, MRPL43, SIK1, HTATSF1, MRPL24, PMF1-BGLAP, ATP6V0D1, TMED10, FAM50A, MCM9, ERCC4, RPF2, DYNLRB1, UBA52, RSPH4A, TACR3, RPL7, SLC35B1, ACACA, METAP2, TBC1D31,
DDX52, MED14, NFYA, STRAP, COX4I1, PDCD2, GTPBP6, SART3, PRELID3B, SRF, DLST, P2RY11, FFAR1, NXF1, KANSL3, PPP1R9B, RTF2, ZFP36L2, KIAA1614, ARHGAP45, PAM16, C1D, CLASRP, EPS8L3, POLR3F,
TMCO6, MAN2C1, RAF1, ALG14, PTPN11, CSDE1, MRPS18B, MTOR, MYO18A, SMC6, MIMS1, ZFPM1, CDC27, H2AX, EXOSC7, TMEM259, COQ6, PSMD4, NRBP1, CDK3, COX5A, DDRGK1, MED25, TOMM20, UBB,
ABHD17C, CSNK2B, TTF2, NUDT2, KRTAP2-4, NCOR2, MNT, ACTL9, EIF4G2, CCDC137, IPO11, MRGBP, SUPT20H, MRM2, KANSL1, MFAP1, REV3L, SRP68, WRAP73, BRD7, SLC23A1, FANCL, TCEAL4, FIP1L1, ISY1-RAB43,
RBM18, VPS53, ZBTB32, MRPL3, PEX10, CARMIL3, PAF1, MAP3K7, NBPF12, SPRED3, FXYD1, GTF3C3, EIF2B4, GOLIM4, MED17, RNF113A, RPE, EEPD1, XRN1, CDC25A, NOL7, ANKHD1-EIF4EBP3, AUP1, FAF1, EPC2,
IPO9, KAT7, COPS5, DCTN2, NIFK, DNAAF10, MRGPRG, PLK4, RBM8A, GOLGA8K, SMARCE1, DPF2, ISY1, PFKM, ARID1A, HSPA8, SCAMP3, SMARCC1, NMB, WTAP, TRAPPC3, ATP5F1C, COG3, VWA7, NPIPB5,
PPIE, PRC1, RANBP2, RC3H1, TRA2B, TRPM2, LSM3, MRPS21, SBDS, FRG1, NUP153, SLC35E1, SNRNP27, SNRNP70, MTBP, NFYC, NUBP2, ZNF407, LAIR1, PPIL1, MCOLN1, OGA, HES1, KAT8, ZBTB7B,
COL18A1, RPAP3, MRPS24, ADNP, IGF1R, CELF6, POP4, TRNAU1AP, USP17L19, WDR73, SKIC2, CRELD1, INTS10, BORCS8, PAICS, RMI1, RPL39L, VSIG10L, ZNF675, NUP54, CFDP1, SMARCD1, ESF1, PRORP, YEATS2,
BCDIN3D, EIF4A1, OTUD5, TCF12, CHKA, ERH, GSPT1, TUBA1C, TRAPPC5, UQCRH, C14orf93, EXTL1, SEL1L, UNC13A, VPS13D, CCDC77, GINS1, NDRG3, PLCXD1, RRAGA, ZPR1, ZNF385C, NOP10, CDAN1, CWC22,
LIN9, POLR2H, UBR5, NXT1, PLEKHM2, RPLP2, TYK2, NEFM, TOE1, HTRA1, MED10, ATXN10, GLMN, NOL3, ARGLU1, CLASP1, EMC2, ISCU, RTTN, COG2, ABCD4, CDK12, HGS, NOL11, RBBP5,
TNPO2, UBTF, PPP1R15A, WAC, NRAS, RBM27, MAG, RGL3, GOLGA6B, GOLGA8N, TPR, CARNS1, PRCC, UBE2A, PPP1R15B, RIN1, SETD1B, ACTB, BRAP, ARID3C, ATAD5, H4C3, PKHD1L1, RPEL1, GOLGA6L6,
H2BC4, CDC26, MTG1, USB1, GPN1, KRT3, POLR3C, IPPK, TOP3A, FNBP4, DIMT1, FBXW11, GATC, SEM1, TAF6L, INTS14, KCNK6, NOL8, RPL17-C18orf32, ADGRB2, ATP6V1E1, IVL, MCRS1, MICOS13, FBN1,
TRIM52, TROAP, GPR180, SYMPK, FASN, CAB39, CHRD, PRDM10, REXO2, CDCA5, LEMD3, ZNF335, RSKR, KIF15, MYH9, NPIPB9, SACM1L, UPK1A, VDAC2, VPS35, ANAPC10, BRIX1, GAS2L2, MIS18A, SIM2,
EMSY, GOLGA8H, TXNL4B, ATP5PB, TEAD2, INSIG1, IRF2BP2, PAXIP1, SZT2, ZNF207, HAPLN4, HTR3E, RPS19BP1, SEPHS2, COG8, SPRTN, CABIN1, MEAF6, DYNC1I2, FBRS, PTAR1, MIS18BP1, ELP6, HMGN1, PI4KA,
BRD9, CERS1, TRIM28, BTF3L4, MRPL36, TMEM130, TRABD2B, MAGED4, MAGED4B, PHF23, RNF103-CHMP3, SOX12, ERCC3, TUBGCP6, SUGT1, BAZ2A, RNF187, SPATS2, STX5, OPTN, SAMM50, SBSN, TFAM, TRIM35, RIF1,
DCTN1, HUWE1, EP300, PSMB1, FAM20A, SEC63, COX7C, EDC4, H2BC6, LCN10, ICE1, LPAR2, FSAF1, EGR2, FEN1, IMMT, TSPY1, VPS51, DROSHA, MRPL2, OVOL3, SLC25A3, GRN, RPS20, SENP1,
DNAJB2, EVPL, GTF2A2, GTF2H2C_2, MARCHF6, TMEM106C, TPM2, TTYH2, WDR62, SUGP1, DOCK6, GRAMD1A, SLC9A3, NYAP1, DDX24, RBM48, DDX10, DNAJC11, ELP4, CEP68, TADA1, AK6, COX4I2, NBPF1, COG7,
DNAJC2, INO80E, SAR1A, ANKHD1, COA3, ZNF521, ACOX1, HROB, MCC, PPP1R35, TEDC1, TUBE1, ARIH1, HAUS3, NBPF15, TP53TG3D, CDK11A, MAP4K1, STAT5B, NCBP3, GOLGA6A, TEN1, AKT1S1, ATP13A1, HAP1,
PPP1R7, GBF1, NR2F6, CLPB, MBD3, PISD, POFUT2, CCAR2, DPH3P1, NISCH, RNASEH2A, RSAD1, POLR2D, DCT, FZR1, MUC16, PSMD12, PMM2, TFAP4, ZFR, TSLIG3B, MCCC1, ANKS1A, H2AC7, VCPIP1,
DHX16, EIF4B, FAM86C1P, CHD1, VPS36, CERCAM, RUBCN, TCP1, KIFC2, SLC9A1, SMG6, ANAPC15, NKX3-1, RPL19, BRIP1, FDX1, GTF2E1, PSENEN, TMEM209, CNOT2, OSTC, SOX4, ZNF792, IGF2R, ZYX,
SRP14, GEMIN2, CIB2, ZBED1, CCDC59, HNRNPL, MRPL42, NASP, NOC3L, FAM43B, FBXL19, SEC61A2, NSRP1, STN1, WIPF1, CKS1B, TIMM29, PEX1, EEFSEC, GAPDHS, GON4L, RPS21, ALG11, SCO1, DYRK1A,
EIF3J, MADD, MBD6, TBC1D3B, ZDHHC19, DDX59, HSP90AB1, RAD1, SCN8A, TADA2B, ACP5, PIK3R6, OTOF, SETD5, TYROBP, THOC1, DHX29, FOXG1, ELAVL3, PLXNB1, PPP2R3C, RHBG, CARNMT1, CNNM4, MEF2C,
PPP1R18, TMEM167A, TOX4, YJU2B, PLEKHH1, NDUFB10, TENT4B, AMBRA1, EIF2B2, PCM1, PHF6, WBP11, BST2, SPATA31A5, CHMP2A, GNPAT, GPR45, MCTS1, ZDHHC24, PITPNM3, STX4, NPIPA5, NDUFB2, TBCE, SHFL,
MALSU1, TUBB3, NPHS1, POP1, CNN1, NFRKB, STT3B, ATP6V1G2, KRT78, MRPL10, EIF3E, MED20, TSEN2, LRRC41, PPARGC1B, PAGR1, TTF1, COPS7B, MAD2L1BP, UBALD1, TCF3, AMD1, ATP8B3, GPATCH1, PLEKHG5,
SYN3, GTF2H1, CHCHD3, DENND2A, LYRM2, RERE, GDPD3, RPL31, STAG2, DBF4, TMEM191B, HSPA14, ADD1, H4C13, PABPN1, CTAGE6, GAR1, H2BC12, OTOP3, PRPF38A, PCYT1A, RPS29, PFDN2, PDZK1IP1, ARPC3,
CHGB, FRG2B, TDP2, NGRN, TAF10, PARP3, ZNF511, EMC6, BICDL2, PDE4DIP, ABHD16A, TSC22D2, ZCCHC7, ANKRD49, ASXL2, CCDC144NL, COX10, EXOC4, FH, KBTBD11, MCM10, TAF8, CHMP7, MMGT1, SDHC,
BUB1, NEMP1, RMP24, KCMF1, MAN2B1, CENPP, RPUSD3, H2AC16, CCER2, BEST2, BRD4, MRPL11, COL26A1, GTF2H4, ZNF526, AGBL4, CTCF, DICER1, PACSIN3, UBE2K, ANP32CP, DSN1, ANKRD35, FOXD4L1, WDR87,
APOBR, NFE2L1, ADAT3, POU2AF2, MRPS10, LRRC15, MUC20, SLC25A42, SRPRA, CC2D1B, RBM5, CCDC86, GIGYF2, NUP58, ETS2, FBXW9, MRPL13, PDCL, SLC19A1, TP53TG3, TP53TG3B, TP53TG3C, NCCRP1, SALL1, THAP12,
DDX11, POT1, SEPSECS, CDC40, EIF3M, EMC1, CNTROB, COX20, PDCD7, TAF1A, CFC1, DYTN, WNT4, SAPCD1, YKT6, EHMT2, CCNK, SIPA1, TBCA, WDR24, ZNHIT3, CIBAR2, KCNK16, SENP3, KCND2,
RHBDD3, CCDC30, H2AB1, MARCHF10, SNAPC1, TBC1D16, CAPRIN1, DCLRE1A, H2BC17, P2RX5, TLNRD1, BCL9L, ZSCAN29, MTERF4, SLC29A2, UNC45A, YAE1, FLCN, KRABD3, GGPS1, GTF2H2, ISG15, OXER1, MED18, PPM1D,
GNG5, OTUB1, PRKAG1, TNRC18, COX7A1, MROH1, RNASEH1, SRSF8, VRTN, BEND3, FRAT1, FLYWCH1, GGN, RSPH6A, PIGQ, RBM4, RNF121, IL9R, KCTD21, BOP1, CBLC, LIN52, SARDH, CCNB1, MT2A,
PARP10, RIOX2, ROBO4, TEAD3, MBD3L2, RALGAPB, AFF1, GREM2, CEP192, H1-3, GPS2, JUNB, NRROS, GOLGA8J, ITPRIP, RNMT, YJEFN3, EXOC3, ODAD3, MINPP1, GNPNAT1, GOLGA6D, UBAP1, CYFIP1, RIOK1,
XPOT, C10orf55, PIWIL4, DISP3, CSPG4, MAPRE1, ATP2B1, KRAS, STUB1, ALG12, DNAJC8, NMD3, TM6SF2, TRIM26, TTBK1, HRCT1, PPP1R14B, ATP6V1C1, CCDC157, DIDO1, CRAMP1, GPRIN2, CBX1, SCAF4, CDH15,
FAM157A, HCCS, ZNF524, PPFIA4, PSME4, EFNB3, SLF2, MPI, YBX1, BRAF, SNX15, CRYBG2, FAAP20, BLM, CACTIN, CHRNE, SH3KBP1, SPCS2, EPS15L1, ITPRIPL1, NMT1, ATPAF2, KDM2A, TUBA1B, ZFHX2,
FLII, PRAMEF6, SSRP1, TRMT2A, UGP2, ZNF541, MBTD1, CCDC182, INO80C, USP22, NECAB3, LAD1, PROKR2, ACRBP, EPPK1, FBXO41, TASP1, TXN, ZNF143, CHMP1A, DOT1L, LENG8, ESPN, CRACD, RNPS1,
GEMIN6, PRKCSH, ZNF98, EDEM3, INO80B, RFWD3, FAM32A, KMT2A, SMTN, RIPOR1, MAML2, PSMC1, TIMM13, AGPAT1, SLBP, BOD1L1, BORA, EHMT1, EXOC2, U2AF1L4, ANAPC1, FAIM2, PDE4C, H2BC8, MROH7,
BRWD1, GAREM2, PPP1R2, PDAP1, TTYH1, ORC1, ZNF341, CDK5R2, FCGRT, SRFBP1, VASN, ZNF653, ODR4, BIRC6, FBXO21, RPRD2, TARBP1, CENPN, CLN6, SLC31A1, PFKL, PGLS, CGB3, KCTD15, CTAGE15,
NAA20, POLR2K, TLE3, ATP6V0A1, CILP2, GNRH2, LYRM4, UNC45B, ELOC, ARID1B, PARL, RAI1, SLAMF1, FIMP1, PPM1F, CLPTM1, DR1, EPYC, PNN, TFB1M, WDR48, RDH5, USP36, ASCC2, PDSS2,
PIAS1, TXLNA, LEO1, MTF1, TIE1, ABHD8, PRPF18, YIF1B, PCSK9, SSBP4, AMDHD2, DCP1B, TEDC2, INAVA, DCAF7, EED, MAP6D1, MARVELD1, ZNF830, GMIP, CLTC, RRP7A, GATD1, RPS27L, CINP,
MERTK, RUNX2, TTK, GAB3, MRPS12, ZNF236, BTF3, CBS, CDH24, DAZAP2, ZFTA, GRB7, GRSF1, HIPK2, METAP1, NAGK, RAB11FIP3, SPATA31A3, APH1B, CXXC1, CEP43, MAPK1, ACLY, GGTLC2, SMN1,
SMN2, CPSF6, CCND2, MRPS26, CACNA1A, DNAJC16, H3C12, IER5L, PRDX2, BTBD1, FASLG, RPP40, SGO1, VPS39, CRAT, SULF1, ADRB1, ATP1A1, SNRPC, NPR1, C19orf33, TRIM49D2, NWD1, ANKRD17, RNF212B,
FIS1, ARFGEF2, MAFG, NARS2, SNUPN, SPATA13, YPEL1, API5, FANCA, MMRN2, COLGALT1, RBM42, SIGLEC1, ZFC3H1, HSPB8, SLC38A10, UBE2D3, FAAP24, GTF2F1, ZNF875, RGPD8, ACTMAP, DDX6, PTBP1, EEF1G,
MTA1, GATA1, C3orf36, C9orf163, CEP164, NDUFB11, ORC6, TMEM63B, AAGAB, DNTTIP1, MRPL50, RNF4, ANKRD20A2P, ATP9A, CENPT, CEP350, COX7B, EXOSC5, LRRC73, MRPS15, UBE2V1, FFAR2, KCNQ4, SLC1A7, TOM1L1,
HSF1, LRCH2, CSNK1D, FADS2, FNTA, MON1B, TSKU, C1orf159, PAK2, RNASEH2B, TBC1D8, TUBGCP3, ZNF687, C1QTNF6, CARS2, H4C4, PPP1R11, SURF6, ZNF648, DRG1, GABBR1, NAA40, PLEKHG2, SUV39H1, FMNL3,
TAMALIN, MRPL27, PPM1E, PRP4K, RNF222, SLC5A9, RHEB, GPC6, PLEKHA4, ZC3H3, STEEP1, PSMG4, GTPBP8, H1-7, RAD50, TFR2, DPP6, ARHGEF35, MT1X, NUMB, POLR3B, SFSWAP, H3C4, CFAP184, CELF1,
FANCD2, EMC4, EXOC7, CEMIP, MNAT1, EDN2, LRRC47, RNH1, DAND5, ELP2, MAST3, TNS2, PBXIP1, STMND1, TMEM127, CRLS1, HERC1, HLA-E, BMAL2, H2AC6, LACTB, PDPK1, PSEN2, CCDC88B, MX1,
ITGA8, ENTPD7, ZC3H8, EIF3K, FCHO2, MYOC, PCNT, RBM33, RNF220, SAP130, ZNF486, BANF1, ODAD1, RABEP2, RNASEH2C, DZIP1L, FANCE, SNAP91, TICAM1, ESPNL, PIP4K2A, POC1A, SLC3A2, ADARB1, CIP2A,
CFC1B, FAM167B, SLC29A1, H3C10, SNX14, FAM157B, UCHL5, VIM, ADAMTSL5, PGBDF, EIF4E, HDDC2, SIN3B, BDH1, DEDD2, TMUB2, BCL9, IFT140, DNAJB13, PPP2R5B, STAG3, AGAP5, CAPNS2, GABRR2, COG1,
SACK1A, FOXM1, ADGRG1, PIK3IP1, CPN2, GRIK5, ZCCHC3, ZFYVE9, DNMBP, HIP1R, LZTS3, MRPS7, TAF15, TMEM161A, UQCRB, PRSS23, NR2C2AP, ANTXRL, CIMIP5, HECTD1, MYO1H, NDUFB7, OAZ3, CTNNBL1, IQCC,
KIFBP, MRPL19, PDCD11, SEC24C, CES2, NTSR2, P2RY8, P4HB, PTCHD4, TNNT1, CD300LD, CEP97, UBXN1, CASC3, DOLPP1, KRTCAP2, SNRPN, ZMYM3, ZNF747, FAM163B, ISLR2, LMNA, MPRIP, SYS1, USP24,
ZC3HC1, EHD3, PCGF6, SNX33, BCLAF1, IL16, SUN2, ZFYVE21, ATP5MF, FOXD4L4, LMOD2, SEMA3B, ZNF641, ZBTB7A, FAM221B, PSTK, PTPN1, SYT12, USP2, ZWILCH, HSD17B4, SOX21, STAB1, THOC6, PARN,
PPP1R8, SLC2A1, RNFT2, SCP2, CREG2, IK, KIFC1, NKTR, ABCA1, MRPL58, RXFP4, SERF1A, SERF1B, UBASH3A, ALG1L2, APRT, LURAP1L, QRICH1, SRGAP2B, SRGAP2C, ATP5ME, HASPIN, PELI3, CCDC136, MSH4,
PTGER3, CAPN11, CAPN9, SEZ6L2, SLC22A8, SWI5, NUP37, SEC62, NFATC2IP, YME1L1, CECR2, KNDC1, AKR1B1, BICD2, RNF214, MICALL2, DCP2, FCGR1BP, TPRG1L, ZNF219, CALD1, PPP1R10, RCE1, SP8, BCAS2,
BUD13, DDX19A, WDR83OS, TRIM49D1, TRIM67, FLAD1, RASGRP1, RBM6, SUPT4H1, UBA6, PRKCQ, CYP4B1, GTF2A1, EEF1B2, MCCD1, SP5, TLN2, TMCC2, FBXO2, GGA3, IL12RB1, MROH6, DRGX, P3H3, MED28,
FOXP4, KRTAP10-4, CCDC134, CHEK1, HCLS1, HYOU1, PPP4R2, SLC16A8, TUBA8, UTP18, ZNF839, CDCA7, KRT2, TARDBP, ASB16, FERMT3, ROCK2, SIVA1, CPQ, RBM26, TBATA, XRCC1, TOGARAM2, LRRTM1, MTIF2,
ARHGEF2, CPNE5, SIGLEC9, SORCS3, OSBPL7, CDKAL1, FXYD5, KHDRBS1, DENR, DUSP12, FAM187B, IGFLR1, NAT14, RTKN, FGD5, NDUFAF3, NEURL4, PEX6, SARNP, TMEM53, TMPRSS12, PPP1R13L, SPN, HEATR3, PBX2,
HECTD4, LRWD1, TIPIN, TOMM40, SCUBE1, TBC1D3H, CIART, CRCP, CWC25, LAMP3, MSTO1, TRABD, GTF3C5, PLVAP, SOHLH1, DNAH17, INHBB, KRTAP12-3, NUP107, ADGRB1, PILRA, BPI, NELL2, ST8SIA6, UBE2T,
DNAH10, VPS54, CCDC89, MYL12A, ATP11B, KCTD12, OXA1L, CELA1, PRKCI, NFKBIE, RPGRIP1, SLC39A10, TAB1, TIMM22, GPR26, TUBGCP4, AKAP17A, SPAG7, UFL1, ZP2, GRIK1, SEPTIN7, ZNF513, PPEF2, TANK,
NKAPD1, CDCA7L, GTF2F2, MAST4, PPP2R5D, ANKRD13C, PDCL3, H2AC21, RXRB, MYD88, OPTC, PLXND1, QSOX1, ZNF461, ARMC9, HOXD1, PALB2, THAP11, ANKRD52, GGT6, GSDMC, SIGLEC6, SLC12A2, WDR38, LCK,
WDR20, FBXO3, SCNN1A, TBCK, BLOC1S3, BRPF1, SPOP, GAL, MICAL2, SLC16A11, ACSF2, COL11A2, ACOT11, BAG6, H4C1, WDR64, GPHRB, MPHOSPH8, MRPL49, TSC2, NPHP1, OSBPL5, PCDHB7, UNC79, RHOT2,
SYCE2, SNRPA, ARID2, CD276, KCNK7, OPLAH, ADO, LARP1, ZNF785, AAK1, RPS24, BRMS1, CLCN6, SPRY3, BCAM, FBXO40, MPL, TRIM4, CD300LG, RPAP2, ZNF185, B4GAT1, CFAP58, CDCP2, RCC2,
ZNF771, ASB8, BICDL1, CCNL2, CIC, MBD3L3, SLC38A4, TBC1D3G, ATG7, HSPBP1, CDRT15P3, CEBPD, CLDN12, NDUFB8, RNF135, CCDC28B, CGB2, DCLRE1B, LRRC3C, MRPL55, MYCN, NDUFS8, PTTG1, TSC1, PRPH,
SCN4A, ATF4, CHMP4C, ISL1, SEPTIN8, UNK, DRD5, HES6, MT1H, PLCE1, RAP1GAP, UBE2Z, SPDL1, XDH, ENTPD2, ADCY4, ASTL, GNL3, MED15, GRK3, IGFN1, MUC6, PKD1L2, DNAJC22, MSC,
TMEM239, NRDC, PLPP4, SERTAD3, TRERF1, ZFR2, CRTC1, GLRX3, ISLR, ATRX, COL17A1, FBXL6, CSF3, RRBP1, MRPL32, PPP1R16A, PPRC1, CD300E, EXOC1, FOXD2, KHK, MANF, MAP3K6, SAAL1, FANCC,
TMEM201, PYM1, SCGB2B2, KRT79, CCDC71L, KIAA1143, PEX3, SLC7A6, PGAP6, GET1, ATP5MG, NOL4L, KRT73, SLC22A12, UVSSA, ABL1, QTRT1, TSPYL1, OXCT2, REXO1L1P, SCN1B, TRIM44, TUBB8, CFAP57, CLDN14,
SPATA31A7, UBE2C, CROCC, ACKR5, SNX27, GPC5, NBPF11, TSSC4, AFF2, TGS1, ZNF383, HIGD1A, LAT, LRRC45, MAN1C1, TFAP2E, ALG3, BEST4, C6orf141, CHRDL2, GPATCH4, IER2, KCP, TRMT10A, ZNF580,
ZSCAN12, ATMIN, EFL1, KCNK5, LMX1B, AMOTL1, BSCL2, WASL, CALM3, CBLL1, LSM5, NOLC1, COMTD1, DAPK3, PDE9A, PHRF1, SET, SLC22A31, STYXL2, DYNLL1, ERCC6, WBP4, ZNF781, C2orf81, HINT3,
PRPF40A, SOAT2, ALKBH6, NRAP, STRA8, AQP5, DNAJB11, SPAG5, ARFRP1, EWSR1, RECQL4, RGR, RRAD, SCUBE3, SRSF11, COX16, PYGB, TRIOBP, ZSWIM5, AKAP1, HNRNPDL, IRAK1, TGFBRAP1, CARD8, NSFL1C,
PEX16, SPTBN2, TAL1, DMWD, PKNOX1, CARD14, CENPO, ERBB2, TPRKB, ADGB, MRPL35, SDHAF1, AGPS, ARSA, ATXN7L3, CGNL1, RPL29, ZFYVE27, ZNF536, L3MBTL2, LIN54, PRSS53, SERBP1, NES, OSBPL6,
SAMD1, SCRN2, TRIM29, GPHB5, LDB3, MSH5, SGIP1, HJV, PRAM1, 654348, DYNC1LI2, COL5A3, SLC52A2, TP53, GNB4, CEP250, H2AC20, OBSL1, VASP, AMHR2, DDX41, NINL, POU2F2, UNC5B, WTIP,
HNRNPA1, MROH2A, PIGC, PNMA3, USP30, ZNF445, FLNC, MED13L, NBAS, R3HCC1, CPLX3, GCDH, RPIA, SPATA33, TMEM204, CALR, CMPK1, IL3, TPD52, ADCY3, LAMTOR1, MESP2, SLC6A12, ACVRL1, ANKRD20A1,
DMRTA2, FNDC3A, MAZ, SCMH1, CLUH, COL19A1, LATS1, SLC8A2, ZCCHC2, ATP5PO, CEP55, LMNB2, SLC35B2, SPAST, PANK4, SUCO, FAM220A, RAB3GAP1, DCDC2B, EFCC1, FNIP1, ISCA2, LMOD1, LRRC56, SYNE4,
RMND1, SLC22A20P, SGSH, DRD2, SACK1H, SKI, ALS2CL, H3C3, NEIL1, CTNNA1, FLVCR1, SLC26A6, BANP, ARL8B, BRPF3, C15orf40, NPRL3, PLEKHN1, SLC25A25, ASB13, RBM34, RNASE1, TPX2, COL6A5, DNAI1,
MOGS, MTERF3, TLR9, URM1, AHCYL1, LGALS9B, PRAMEF5, HIKESHI, ECHDC3, GDE1, USPL1, KLC3, MTFMT, SBK2, HNRNPD, KHDC4, PPIAL4D, ZNF296, ATF6B, C19orf12, CFP, MAB21L3, MFRP, PWWP3A, RANBP1,
RBPMS2, CCDC159, MBD1, ZBTB47, C19orf53, MXRA8, CELSR1, ALDH1B1, ANAPC7, DDX50, ECSIT, CAMKK1, INPPL1, L3HYPDH, RPAIN, IFNL4, KIF4B, MROH8, HOXD11, OSGIN1, PDZD7, PROB1, SLC6A17, DDIT3, SGK1,
FRZB, ITPRID2, TRIM47, ZNF705A, MELTF, MRPS31, TDRD6, UQCRQ, AHCYL2, LIG4, MAPK3, MAPKAPK3, NANP, NR1H2, POLE4, GARRE1, NEK2, RAB6C, SRRD, UXS1, LORICRIN, SMIM22, GOLGA6C, HIP1, MOG,
TMEM134, TRIM37, MEGF8, TMPRSS9, H3-5, PABPC1
